Organism: Homo sapiens
Source: Enrichr library RNAseq Automatic GEO Signatures Human
Set type: genes differentially expressed between conditions of a GEO RNA-seq study

Up-regulated or higher (250):
KLHL21, IRAK1, ZFAND2A, PGF, CXCL8, TUBB6, REXO1, CEBPD, MAFF, SERPIND1, STIP1, ARID3A, ODC1, NRG1, MTCH1, EGR1, DTNA, PNP, ST6GALNAC4, ESRRA, ERRFI1, HSP90AA1, ADORA2A, EREG, RELT,
AP5Z1, HSPE1, HSPA1B, C11orf96, SMTN, PI3, INSC, LLNLF-173C4.2, DEDD2, MAP2K3, HSPA1A, RBM4, ATOSB, FOXP1, SLX9, ABT1, CCL3, AL513122.2, CDC34, IL1A, BNIP3, MMP3, TSPYL2, NUCLEOLINP1, DNAJA1,
ZDHHC18, CCL20, IL11, HMOX1, CXCL1, TRPM2, PNPLA8, SERTAD1, E2F7, HMGA2, PPP1R3C, IL36G, LRRC8A, ZFP36, PTX3, PGM2L1, MAN1A1, ZNF92, FAM219A, AMPD3, IER3, NGF, GDPD5, SGK1, YRDC,
CXCL2, ANXA5, RRAD, DUSP3, DUSP5, MGLL, FAM157A, AK4, IL24, TNIP3, HSPB1, CRYAB, MICB, C3orf52, HBEGF, TAGLN3, DUSP8, ANKRD52, LPXN, KBTBD8, TICAM1, RPS6KL1, TRAF4, CCL4, DDX49,
SERPINE2, CORO2B, DNAJB1, LMBR1L, CYB5R2, SIRT7, NABP1, STC1, CXCL3, OSGIN1, SLC16A3, ADAMTS9, RGS2, SGSH, BMP2, ITGB2, GRK5, TUBA1A, ACOD1, ENTREP2, F3, CCDC86, TMEM158, CLU, SLC9A1,
PLEKHO1, SAT1, IL6R, CDC25A, AKR1C1, SPOCD1, ARC, ZSWIM4, IL13RA2, NOCT, SCG5, SERPINB2, EGLN2, FSTL3, MARCHF3, RP11-61L23.2, GYS1, LYPLA2, CHORDC1, TNFRSF10D, SACK1G, TUBB3, ATG101, EHD1, CSF3,
DNTTIP2, C6orf58, LBH, CDC42EP2, PLK3, CSF2, SH2D2A, TRAF1, HSPA8, CYP1A1, IPPK, TRIB1, CSRNP1, ABHD16B, TFPI2, SLC2A6, RAB5IF, SELENOW, TNFRSF1B, FJX1, S100A16, HCAR3, TSPEAR, KLRC1, ANXA1,
RBM19, PLOD2, ANGPTL4, ATAD3B, NFKBIB, MAFK, HCAR2, DOT1L, MMP1, RPLP0P2, IL32, IL33R, SERPINA1, RCE1, CLTB, SPATA2L, AEN, HES4, LRRC17, CTSC, APLN, TMEM132A, SPHK1, PLAUR, COXFA4L3,
IER2, BCL2A1, EXOSC4, NAB2, TUBB2A, CCND3, LCN10, GEMIN7, METRNL, FKBP4, IL6, PPIF, PTHLH, H2AC19, IL7R, PPP1R15A, ICAM1, ENO2, SEMA7A, KLF2, TRAPPC14, SPRED3, CD274, GLIPR1, BLZF1,
MAP3K10, RBM14, SERPINH1, EIF1AD, HK2, MFSD12, CHPF2, CCBE1, ARHGDIA, SOD2, AKAP12, ESM1, MFSD1, CD300LB, TFPI, DAPK3, PTGS2, MXD1, RANGAP1, STK40, TNF, FZD8, ADRM1, CD82, RPL12P14

Down-regulated or lower (250):
RBM47, CYS1, SHROOM3, IGFBP3, FGFBP1, TK2, MVK, SLC6A6, RALGPS2, DDIT4, ARHGAP29, BCAM, ARL4D, ARSI, DCDC2, OLFML2A, ISY1-RAB43, KRT15, AZIN2, GOLGA6L4, LXN, SLC48A1, PYCR1, CGNL1, SNX30,
ARPIN, PRKAB1, OSBPL10, NTNG2, TCEAL3, MORN4, CCDC198, STRA6, SLPI, TBC1D2B, AHCYL1, MOCOS, ZFP90, PTPRJ, NEK9, TAF15, LRP11, THEM6, CHST1, NOX5, LRRN4, ZNF608, SLC7A5, LPL, CTHRC1,
CHST6, FAM167A, FUCA1, KCNF1, FIBCD1, MXD3, INHBE, GPAT3, THBS2, SEMA4D, NPAS2, PIANP, NEK2, CCL2, CDKN1C, KIF20A, KCNIP3, SV2A, DLG3, POLR3GL, TINAGL1, MKI67, EFEMP1, PLCD1, GPRC5C,
CCDC33, RARG, DHCR24, GRAMD1B, MAGED1, SPON1, FAM20C, ORAI3, MID1IP1, ZNF362, SORBS2, TEAD1, ALDH3B1, FDFT1, LAMA3, PRXL2A, RP1-152L7.5, ACACB, CD9, MDGA1, MMD, ITGB3, NUPR1, TSPAN15, UACA,
BBS2, CSTA, TMEM37, OLFML2B, EPS8L2, TP53, LIMCH1, TXNIP, MYLK, MOK, ASNS, FRAS1, BBS1, CDCA7L, TSC22D1, CCN4, TSC22D3, SLC1A4, TRERF1, MSMO1, AC009133.22, PTGIS, IGFBP4, ALDH9A1, CIT,
AK5, PTK7, SYTL1, CDH6, NIBAN1, PCK2, TSPAN33, PLXNA4, RMI2, COL6A3, TSPAN18, DSP, CENPF, CHAC1, FAT2, DEPDC7, ACSF2, ITPR3, SMIM11B, GPR35, PLCG2, LITAF, SLC23A2, NEURL1B, PPL,
MTHFR, PSPH, PBX1, PHGDH, F11R, PADI2, TRHDE, CTSO, BHLHE41, LGR5, DKK2, MLPH, LEMD1, APOL6, JUP, BAIAP2L1, ATOH8, MRC2, GPT2, HTRA1, KANK2, FAM174B, OAS2, FPR1, STMN3,
ALDH1L2, CALM3, HIP1, MMAB, C1QL1, HKDC1, PSAT1, ABHD14B, RP11-949J7.8, GALNT15, VCAN, TM7SF2, CHRD, GALNT5, HMG20A, MYRF, ZBED2, PADI3, MYH10, CHRDL1, AFAP1L2, SOWAHD, FADS2, MXRA5, SPEG,
SYNE2, RP11-544M22.13, DRD2, APOLD1, SREBF2, PRPF40B, LAMA4, ADD3, RDH10, CRIP2, FOCAD, C1R, QPRT, PRUNE2, MICAL2, H6PD, ACAT2, TANC1, IL18, TGM2, SIGLEC15, GDA, SLC6A9, PLAAT4, OPLAH,
SCN4B, SSPN, JDP2, ATP8B1, GPD1L, NPBWR1, UBASH3B, PTP4A3, CBS, MGAT5B, AARS1, FHL1, B3GALNT1, ITGA11, GATA3, CPNE3, SIDT2, HMGB2, HDAC4, RUNX2, SCD, PM20D2, PDCD4, FGF18, FBLN7

Gene set: Transfected Nc K1 Si-Neat1 2 GSE159905 1
Study: GSE159905
